# HPRT1

Organism: Homo sapiens
Source: Harmonizome dataset LINCS L1000 CMAP CRISPR Knockout Consensus Signatures
Set type: gene perturbation
Association: gene-gene associations by differential expression of gene A following perturbation of gene B
Measurement: gene expression by L1000 assay

hypoxanthine phosphoribosyltransferase 1. The protein encoded by this gene is a transferase, which catalyzes conversion of hypoxanthine to inosine monophosphate and guanine to guanosine monophosphate via transfer of the 5-phosphoribosyl group from 5-phosphoribosyl 1-pyrophosphate. This enzyme plays a central role in the generation of purine nucleotides through the purine salvage pathway. Mutations in this gene result in Lesch-Nyhan syndrome or gout.[provided by RefSeq, Jun 2009] (NCBI Entrez Gene Database, 3251)

Increased expression (250):
RPS4Y1, EIF1AY, KRT7, KDM5D, KRT14, G0S2, APOD, SCUBE2, FABP4, DDX3Y, RABEP2, HYOU1, IGFBP4, ZBTB20, ACKR1, UGT2B28, SYBU, HSPB8, DNAJB2, CADM1, MT1M, SPARCL1, DHRS2, MLPH, TGFBI,
PIP, TNS3, IRS2, CFD, AZGP1, HMGCS1, APOLD1, CAV1, TMCC1, HPGD, TACSTD2, LGALS1, GAPDH, SCAND1, UBA6, BCL2L1, CD163, ALOX5, F13A1, TM4SF4, ARID1A, ALCAM, ALDH3A1, GADD45B, MT1X,
ZNF586, PCDH9, TAGLN, LMO3, EMP3, WDTC1, IRS1, RUNX3, GPRC5A, SLC20A1, CES1, FAM107A, AQP9, UGT2B4, SORD, CEBPB, COL6A2, SOX9, TIMELESS, USP9Y, ALOX15B, CHAC1, VWF, NUDT9, SLCO1B3,
CYP4F3, SEC14L1, MYH11, MCCC2, ARHGAP29, SNRNP70, CD93, PTN, CSRP2, HERPUD1, MTF2, ZNF532, SLC30A1, IL1RN, KRT5, HMOX1, S100A10, ADIRF, INHBB, KRT8, AHNAK, MT1E, KRT13, CDK5RAP3, APLP2,
EPHA2, SORBS3, ARAP3, CHI3L1, HGD, TGM2, IST1, MSANTD2, TTC17, CLDN5, CCNA2, MMP2, KDM3A, DLG5, KRT81, PTPRE, NEBL, GLUL, CRYBG1, ZMIZ1, STK10, KLK10, KIF18B, SYNM, UBR4,
PBX1, ANXA1, TPPP3, WDR19, EEF1D, NCOA6, SLC2A3, BCL6, C2CD2, OGFOD3, ACD, LTBP2, SH2B2, TAF1D, ASAP1, KLK11, SDC4, PODXL, DGKD, CASP2, HEATR1, ELF1, TTI1, CHERP, ANXA9,
APMAP, ADGRG2, RUFY2, PELI1, ZNF432, TMEM87A, ZFP36L1, FCGR3B, FRY, CSRP3, CD40, NLRP2, ANXA5, LOC105375355, PAN2, FABP7, CCL18, RABGGTB, CFH, SRSF1, CD99, ZBED2, CHD7, BCHE, IER5,
EMP1, ACAD8, RERE, PSCA, SCD, MT1G, LRP4, MAP4K4, HNRNPH1, DUSP10, CEMIP2, C1QB, MKI67, KRT15, SMARCC2, DDX10, SLC35G2, ZC3H13, ZCCHC8, SPR, MYO1F, MT1F, PDLIM4, SERINC5, SHCBP1,
ZBTB16, ZNHIT6, SOX17, SLC19A2, PDE4B, FASN, LINC00623, COL1A1, TFF3, LONP1, NBEAL2, BEX1, ITGB4, MCL1, LPAR2, ABCB4, HNRNPDL, KRT23, SOX13, ABCD3, NAA16, CST6, CYP2E1, TP63, TCN1,
AADAC, NIBAN1, SRSF11, TFPT, DPAGT1, RELN, EIF4G1, PRRC2C, HACD3, ELK3, ARHGEF18, MARCO, MET, ATP1A2, ENTREP1, MYBL1, PAX5, RBM6, NRCAM, FCGRT, PPP1R3C, HNRNPM, PPP3CA, SLC27A3, TBC1D31

Decreased expression (250):
HPRT1, DLK1, RCAN2, IDO1, TXNDC9, SSBP2, CEMIP, MAP7, ARMCX2, IFITM1, EPCAM, RCAN1, TCTA, PEG3, DEPTOR, PDZK1IP1, AKR1C3, PRKAR2B, EXT1, TIMM22, XIC, HNMT, RGS4, IFITM3, DUSP2,
IMPA2, BEX4, TUBB2A, CITED2, BEX3, THBS2, FXYD2, KDELR3, RASGRP1, CPE, GCH1, MAPK1IP1L, ENPP2, ERAP2, FGF13, CXCL3, SLC3A1, PDP1, IFIT1, ADAMDEC1, HSD11B2, UCHL1, CXCL14, TOX3, PHACTR2,
MMP1, DCK, THBS1, TCEAL9, SOWAHC, SCGB2A1, BPHL, CCL20, TMEM14A, GUCY1B1, AKR1C2, NEFM, SERPINI1, GPNMB, ATP5F1C, SNCA, TFDP2, SKIC8, SEPTIN10, DNAJC12, CHEK2, PCSK1N, EEF1E1, GUCY2C, PLAT,
PAPSS2, MPP1, VSNL1, SIRT3, RAB40B, CFB, CCL5, APOBEC3G, CRYM, PNRC1, CLDN10, GUCY1A1, KLHL9, TSPAN6, BCL11A, CDCA4, ARMCX1, CLCA1, GRAMD2B, CLIC2, ATP8A1, CXCL11, OSBPL8, PRKACB, COX7A2L,
CHST2, RTN2, COQ8A, ZG16, FAM171A1, EMX2, IFITM2, PRRG4, VNN1, PFKP, PSMB3, MPC1, IGLL1, DPP4, KCNS3, IL13RA2, SESN1, HSP90B2P, TMEM38B, EVL, CXCL2, CREB3L1, GULP1, CCNG1, RNF167,
SATB1, SOSTDC1, NREP, RCN2, PCK1, NID2, DACT1, RSL1D1, IDH2, LILRA4, MYH10, SULT1C2, DAB2, GAS1, PCLAF, MAL, ADH5, TCEAL1, ORC3, LRRC17, LAPTM4B, DLEU1, GPR183, LDHA, TCIM,
OAT, JAG2, LAMA4, GNA11, PRUNE2, SUGCT, GJB1, H2AC25, IL2RG, BBOX1, PKM, AKIRIN1, ASH2L, ACOT13, GALNT12, RXYLT1, GLO1, PDCD10, PPIC, TCEAL4, BSPRY, SERPINH1, MOSPD1, SKAP2, GLS,
YWHAH, NIPSNAP1, MRPL17, CYFIP2, UBE2L6, GAMT, DNASE1L1, CYP46A1, RBM3, PCNA, CRYL1, ADAM28, ANTXR1, TSPAN12, MOAP1, OGDHL, ENPP4, SOCS5, ACSM3, DNAJC15, PAK1, CHGA, CLNS1A, IL15RA, AKR1C1,
LPAR1, KIAA0513, DEFB1, ATP5MJ, PDLIM3, MAGED1, DYNLT3, PGK1, PFN2, KRT20, CD58, HIVEP2, PCSK6, CLDN3, CPM, BAG2, BMP4, SELENOP, RETREG1, VBP1, ACE2, NAV3, GNPTAB, SERPINF1, CACNA1A,
F2R, OCRL, SST, ISG15, GALNT11, IL7R, USP18, CD2AP, PSMD10, TKTL1, COMMD8, KLHDC3, SNX10, NR3C1, PDGFRA, AMDHD2, SMC1A, PUDP, PITX3, CUL4B, UXS1, DDIT3, HCP5, NSA2, ARMCX5

Link: https://ncbi.nlm.nih.gov/gene/3251
